# Adipocyte Derived Days Injury GSE126514 3

Organism: Mus musculus
Source: Enrichr library RNAseq Automatic GEO Signatures Mouse
Set type: genes differentially expressed between conditions of a GEO RNA-seq study

Up-regulated or higher (250):
Acod1, Acot7, Acta2, Actg1, Actg2, Actn1, Adam8, Adgre1, Adgre5, Adra2a, Aif1, Ak2, Alox5ap, Ano1, Ap1b1, Apoe, Arg1, Arhgdib, Dok1, B4galnt1, Bex3, Bok, Brinp3, C1qa, C1qb,
C1qc, C1qtnf3, C3ar1, C5ar1, Cbr2, Ccbe1, Ccl3, Ccl4, Ccl6, Ccl9, Ccn2, Ccn4, Ccr2, Ccr5, Ccrl2, Cd14, Cd300a, Cd53, Cd68, Cd83, Cd86, Cd9, Cdh11, Cenpa, Cfl1,
Cfp, Chst2, Clec4a2, Clec4d, Clec4e, Clic1, Cnn1, Cnn2, Col12a1, Col18a1, Col23a1, Col6a3, Col7a1, Col8a1, Coro1a, Cpe, Crabp1, Crlf1, Cspg4, Csrp1, Ctsc, Ctsd, Ctss, Cybb, Cyrib,
Cyth4, Dcakd, Dusp5, Dusp6, Efhd2, Entpd1, Epha3, Esam, Evi2a, Ezr, F13a1, Fabp4, Fabp5, Fblim1, Fcer1g, Fcgr2b, Fcgr3, Fhl2, Flna, Folr2, Foxs1, Ftl1, Furin, Fyb1, Gask1b,
Rgs16, Glipr1, Gm13889, Gnb4, Gsto1, Hba-a1, Hba-a2, Hbb-bs, Hbb-bt, Hbegf, Heyl, Il10, Il10ra, Il1a, Il1b, Il1rn, Il2rg, Inhba, Irag1, Irf2bp2, Irf2bpl, Itga1, Itgam, Itgb2, Jag1,
Kcnn4, Kctd12, Kif26b, Kremen1, Laptm5, Lilrb4a, Lilrb4b, Lmnb1, Lpxn, Lrrc15, Ltbp2, Ly86, Lyz2, Mafb, Marcksl1, Matn2, Mcam, Mdk, Mfge8, Mical2, Mid1ip1, Mmd, Mmp9, Ms4a4c, Ms4a6b,
Ms4a6c, Ms4a6d, Ms4a7, Msr1, Mxd1, Myl6, Myl9, Mylk, Myo1b, Ncam1, Ncf1, Nfkbid, Ninj1, Nr4a2, Nrep, Nrp2, Nrros, Nt5dc2, Osm, Palld, Pdgfa, Pdgfrb, Pdlim2, Pf4, Phgdh,
Phlda3, Picalm, Pirb, Pla2g7, Pld4, Plek, Plin2, Plk3, Pltp, Prdm1, Prmt1, Prss35, Ptk7, Ptn, Ptpn6, Ptprn, Rab11fip1, Rab31, Rbp1, Rbpms2, Rgs2, Rgs5, Rnf149, S1pr1, Cd36,
Scarf2, Sdc1, Selplg, Serpina3g, Spp1, Slc11a1, Slc6a6, Slc7a11, Slfn2, Slfn4, Slit2, Spats2l, Spi1, Srgn, Stab1, Stk38l, Tagln, Tbx3, Tes, Tgfb1, Tgfb2, Tgfb3, Tgfbi, Thbs4, Thy1,
Tinagl1, Tln1, Tm6sf1, Tmem86a, Tmsb4x, Tnc, Tnf, Tnfaip8, Tnn, Lcp1, Tpd52, Tpm1, Tpm2, Tpsb2, Trem2, Trpv2, Tuba4a, Tyrobp, Uck2, Ucp2, Unc5b, Vcl, Vps37b, Wfdc17, Wnt5a

Down-regulated or lower (250):
Medag, Creb5, Nucb2, Fst, Slc43a3, Ddr2, Entpd2, Dpp4, Sema3b, Cmah, Igsf10, Itih5, Timp1, Dapk1, Sfrp4, Gng12, Tgfbr2, Fxyd1, Lamc1, C1ra, Srpx, Spon2, Fgl2, Cpz, Plagl1,
Add3, Col1a1, Itgbl1, Podn, Ggt5, Ugdh, Cp, Galnt16, Pamr1, Slc10a6, Sod3, Lima1, Ackr3, Rcan1, Lamp2, Rarres2, Chl1, Fbln1, Hsd11b1, RP24-560O24.2, Cxcl10, Coxfa4l2, Heg1, Btg2, Slc39a6,
Scara3, Tnxb, Fstl1, Rnd1, Dcn, Cgref1, Has1, Lox, Errfi1, Slc44a1, Irak3, Gstm2, Sbsn, C1s1, Pnp, Reck, Cd34, Dusp1, C2, Il11ra1, Gm20547, Gns, Ndn, Fn1, Ccn5,
Scara5, Cd47, Olfml1, Igfbp6, Tnfaip6, Socs1, Ier3, Ccl11, Emb, Cd248, Nid1, Cercam, Myc, Ccl2, Mmp2, Adamtsl1, Bicc1, Sema3c, Prss23, Thbd, Flrt2, Gpr153, Pcolce2, Plat, Col1a2,
Slc39a14, Cpxm1, Cldn10, Esr1, Arsi, LHFP, Adamts5, Adamts1, Epdr1, 6430548M08Rik, Ccl7, Nr4a1, Ace, Chrdl1, Socs3, Vegfd, Efemp1, Ly6c1, Adgrd1, Rhoj, Gadd45g, Lum, Cd55, Ly6a, Gda, C1qtnf1,
Serping1, Ifi204, Dpt, Mmp3, Uap1, Pdgfra, Itpkc, Ccn1, Lgals3bp, Plac8, Fndc1, Ugcg, Dram1, Gm15280, Ogn, Ms4a4d, Ccdc80, Sparc, Prelp, Id3, Tmeff2, Mfap2, Mndal, Il13ra1, Ptgis,
Dpep1, Adm, Apod, Map3k8, Scn7a, Xpnpep2, Lbp, Clec3b, Clip4, Gabra3, Pcsk5, Mgst1, Prg4, Anxa3, Ptgs2, Pcolce, Rras2, Pdgfd, Ifi205, Bmper, Mgll, Irgm2, Lrrn4cl, Gsn, Gem,
Dhrs7, Il33, Adora2b, Htra3, Tmem45a, Glul, Cebpd, Penk, Egr1, Olfml2b, Loxl4, Cyp1b1, Ptx3, Tmem100, Gfpt2, Tgfbr3, Gpc3, Sfrp2, Twsg1, Lama2, Tnfaip2, Sned1, Fbn1, Ces2g, Slfn5,
Ifi211, Man1a, C4b, Axl, Smoc2, Procr, Dag1, Col3a1, Osr1, Il1r2, Plpp3, Lamb2, Timp2, Cfb, Serpina3n, Sulf2, Osr2, Col14a1, Ampd3, Il6, Zfp36l1, Cpq, Cthrc1, C3, Ifi203,
Zfp36, Adamts15, Mt2, Saa3, Svep1, Islr, Il6st, Mt1, Klf4, Igfbp4, Steap4, Gja1, Rdh10, Iigp1, Rnase4, Mmp23, Zbtb20, Igf1, Dnajb1, Efemp2, Spsb1, Abi3bp, Ugp2, Pi16

Study: GSE126514
